Gene set: CPC006 A375 24H-bibr1532-80.0
Species: Homo sapiens
Database: Enrichr library LINCS L1000 Chem Pert
Set type: genes differentially expressed after treatment with a drug or compound
Resource: https://clue.io/

Up-regulated or higher (100):
PSMG1 LIN7A ATP2B1 TBC1D1 ZNF75D PLCE1 THAP11 HNRNPH3 RPA1 CPD AKR1B1 HSD17B11 C2CD5 CDC14A PCNX1 ATP2A3 PAX4 IFNGR1 FRMPD1 ARHGAP28 DGCR6L DTNA HTRA1 ATXN2L ASAP2
REEP4 PRAMEF11 DDX28 BTF3P11 CFH GREM2 ADCYAP1 DR1 HECW1 FCER1G DDX31 IGHM KRT10 OR10J1 ADCY2 JPT2 AFF1 PTK2B UBQLN2 MTCL1 ASRGL1 HNRNPAB HAVCR1 GTPBP8 DYRK3
SASH3 OR2B2 CBLL1 CXCR5 CNTN2 DTL KLHL26 PKP1 ERG BICD1 DECR2 IGKC NPM3 KRT13 SLC27A3 SMNDC1 CXCR6 PTPRC NEUROD6 DTX3 MCM3 NOSIP GMFB CCND2 IDUA
ATF1 ACD DPM2 APOE JUN UNC93B1 CEP76 IRS4 NPHP4 EDA TPI1 HADH CDH3 HSPA1L ACBD3 MIR9-1HG NSUN6 MTERF3 CCL25 PTP4A2 NPEPL1 KRT5 RRAGA SNU13 CEP131

Down-regulated or lower (102):
- ZNF586 (zinc finger protein 586)
- CCDC33 (coiled-coil domain containing 33)
- TUBB6 (tubulin beta 6 class V)
- TIMM17B (translocase of inner mitochondrial membrane 17B)
- CADM4 (cell adhesion molecule 4)
- ARID1A (AT-rich interaction domain 1A)
- ATXN7L1 (ataxin 7 like 1)
- CFLAR (CASP8 and FADD like apoptosis regulator)
- ATF7IP (activating transcription factor 7 interacting protein)
- CALML5 (calmodulin like 5)
- EIF5A (eukaryotic translation initiation factor 5A)
- DAG1 (dystroglycan 1)
- CASP1 (caspase 1)
- RPL23AP7 (ribosomal protein L23a pseudogene 7)
- CACNA1I (calcium voltage-gated channel subunit alpha1 I)
- FKBP1A (FKBP prolyl isomerase 1A)
- GNAQ (G protein subunit alpha q)
- CLEC7A (C-type lectin domain containing 7A)
- GCAT (glycine C-acetyltransferase)
- IKBKE (inhibitor of nuclear factor kappa B kinase subunit epsilon)
- RALB (RAS like proto-oncogene B)
- CALML4 (calmodulin like 4)
- HFE (homeostatic iron regulator)
- DNAJC1 (DnaJ heat shock protein family (Hsp40) member C1)
- ETV5 (ETS variant transcription factor 5)
- PRKAR1A (protein kinase cAMP-dependent type I regulatory subunit alpha)
- GBE1 (1,4-alpha-glucan branching enzyme 1)
- CDC45 (cell division cycle 45)
- GINS2 (GINS complex subunit 2)
- PTK2 (protein tyrosine kinase 2)
- TRAM2 (translocation associated membrane protein 2)
- DDR1 (discoidin domain receptor tyrosine kinase 1)
- TMEM259 (transmembrane protein 259)
- PRR5 (proline rich 5)
- GAPVD1 (GTPase activating protein and VPS9 domains 1)
- BTN2A2 (butyrophilin subfamily 2 member A2)
- ADCY2 (adenylate cyclase 2)
- C22orf31 (chromosome 22 open reading frame 31)
- APOC1 (apolipoprotein C1)
- CCL8 (C-C motif chemokine ligand 8)
- CDK5RAP3 (CDK5 regulatory subunit associated protein 3)
- CSH1 (chorionic somatomammotropin hormone 1)
- ASGR1 (asialoglycoprotein receptor 1)
- CCDC40 (coiled-coil domain 40 molecular ruler complex subunit)
- ALDH6A1 (aldehyde dehydrogenase 6 family member A1)
- AKR1C1 (aldo-keto reductase family 1 member C1)
- RUVBL1 (RuvB like AAA ATPase 1)
- RAB11FIP2 (RAB11 family interacting protein 2)
- COL18A1 (collagen type XVIII alpha 1 chain)
- CCNL2 (cyclin L2)
- HES1 (hes family bHLH transcription factor 1)
- PIK3R3 (phosphoinositide-3-kinase regulatory subunit 3)
- NPEPL1 (aminopeptidase like 1)
- BIRC3 (baculoviral IAP repeat containing 3)
- TM9SF3 (transmembrane 9 superfamily member 3)
- PCM1 (pericentriolar material 1)
- CALM1 (calmodulin 1)
- H3C11 (H3 clustered histone 11)
- ACKR4 (atypical chemokine receptor 4)
- IL6 (interleukin 6)
- CREBBP (CREB binding lysine acetyltransferase)
- SNHG20 (small nucleolar RNA host gene 20)
- DLGAP5 (DLG associated protein 5)
- BCLAF1 (BCL2 associated transcription factor 1)
- CTSE (cathepsin E)
- FGFR3 (fibroblast growth factor receptor 3)
- COCH (cochlin)
- CDK16 (cyclin dependent kinase 16)
- RRN3 (RNA polymerase I transcription factor RRN3)
- PRKCI (protein kinase C iota)
- FLOT1 (flotillin 1)
- DUSP4 (dual specificity phosphatase 4)
- NTRK2 (neurotrophic receptor tyrosine kinase 2)
- DLK2 (delta like non-canonical Notch ligand 2)
- CYP4F11 (cytochrome P450 family 4 subfamily F member 11)
- GABRG2 (gamma-aminobutyric acid type A receptor subunit gamma2)
- CACNA1S (calcium voltage-gated channel subunit alpha1 S)
- ADD3 (adducin 3)
- CHL1 (cell adhesion molecule L1 like)
- ARHGAP33 (Rho GTPase activating protein 33)
- DOCK9 (dedicator of cytokinesis 9)
- CLOCK (clock circadian regulator)
- ASGR2 (asialoglycoprotein receptor 2)
- AICDA (activation induced cytidine deaminase)
- MELK (maternal embryonic leucine zipper kinase)
- ALDH7A1 (aldehyde dehydrogenase 7 family member A1)
- ETHE1 (ETHE1 persulfide dioxygenase)
- RETREG2 (reticulophagy regulator family member 2)
- BFAR (bifunctional apoptosis regulator)
- RPN1 (ribophorin I)
- ARHGAP15 (Rho GTPase activating protein 15)
- C6orf62 (chromosome 6 open reading frame 62)
- CD69 (CD69 molecule)
- ATP5MJ (ATP synthase membrane subunit j)
- FLJ11292
- CREB1 (cAMP responsive element binding protein 1)
- EGFL6 (EGF like domain multiple 6)
- APPBP2 (amyloid beta precursor protein binding protein 2)
- GNPAT (glyceronephosphate O-acyltransferase)
- CYLD (CYLD lysine 63 deubiquitinase)
- EBP (EBP cholestenol delta-isomerase)
- ADPRH (ADP-ribosylarginine hydrolase)
